# azilsartan

Organism: Homo sapiens
Source: Harmonizome dataset LINCS L1000 CMAP Chemical Perturbation Consensus Signatures
Set type: small molecule perturbation
Association: gene-small molecule associations by differential expression of gene following small molecule perturbation
Measurement: gene expression by L1000 assay

Increased expression (3):
- COG7 (component of oligomeric golgi complex 7)
- PKIG (cAMP-dependent protein kinase inhibitor gamma)
- EPHB2 (EPH receptor B2)

Decreased expression (3):
- FLRT3 (fibronectin leucine rich transmembrane protein 3)
- MAMLD1 (mastermind like domain containing 1)
- LRRC17 (leucine rich repeat containing 17)
